Set: LJP005 HCC515 24H-PD-0325901-0.37
Species: Homo sapiens
Database: Enrichr library LINCS L1000 Chem Pert
Set type: genes differentially expressed after treatment with a drug or compound
Resource: https://clue.io/

Up-regulated or higher (73):
- ABAT (4-aminobutyrate aminotransferase)
- ADM (adrenomedullin)
- ALDH2 (aldehyde dehydrogenase 2 family member)
- AMIGO2 (adhesion molecule with Ig like domain 2)
- ANXA4 (annexin A4)
- ASS1 (argininosuccinate synthase 1)
- ATP2A3 (ATPase sarcoplasmic/endoplasmic reticulum Ca2+ transporting 3)
- BLNK (B cell linker)
- BLVRB (biliverdin reductase B)
- CA12 (carbonic anhydrase 12)
- CAMK2N1 (calcium/calmodulin dependent protein kinase II inhibitor 1)
- CAPN1 (calpain 1)
- CAT (catalase)
- CD36 (CD36 molecule (CD36 blood group))
- CDH1 (cadherin 1)
- CFB (complement factor B)
- CFD (complement factor D)
- CP (ceruloplasmin)
- CYP4B1 (cytochrome P450 family 4 subfamily B member 1)
- DEFB1 (defensin beta 1)
- DSP (desmoplakin)
- EFNA1 (ephrin A1)
- F13A1 (coagulation factor XIII A chain)
- FGA (fibrinogen alpha chain)
- FGB (fibrinogen beta chain)
- FGG (fibrinogen gamma chain)
- FXYD3 (FXYD domain containing ion transport regulator 3)
- HMGCS1 (3-hydroxy-3-methylglutaryl-CoA synthase 1)
- HMOX1 (heme oxygenase 1)
- HSPB1 (heat shock protein family B (small) member 1)
- HTATIP2 (HIV-1 Tat interactive protein 2)
- IDH1 (isocitrate dehydrogenase (NADP(+)) 1)
- IGHM (immunoglobulin heavy constant mu)
- IGKV1-5 (immunoglobulin kappa variable 1-5)
- IGKV4-1 (immunoglobulin kappa variable 4-1)
- INHBB (inhibin subunit beta B)
- JCHAIN (joining chain of multimeric IgA and IgM)
- KRT19 (keratin 19)
- MAOA (monoamine oxidase A)
- ME1 (malic enzyme 1)
- MSMO1 (methylsterol monooxygenase 1)
- MUC1 (mucin 1, cell surface associated)
- MYLK (myosin light chain kinase)
- MZB1 (marginal zone B and B1 cell specific protein)
- NEBL (nebulette)
- NOTCH1 (notch receptor 1)
- NUPR1 (nuclear protein 1, transcriptional regulator)
- PDZK1IP1 (PDZK1 interacting protein 1)
- PIK3R3 (phosphoinositide-3-kinase regulatory subunit 3)
- PLAAT3 (phospholipase A and acyltransferase 3)
- PLIN2 (perilipin 2)
- PPL (periplakin)
- PRSS23 (serine protease 23)
- QPRT (quinolinate phosphoribosyltransferase)
- RHOB (ras homolog family member B)
- RNASE4 (ribonuclease A family member 4)
- S100A14 (S100 calcium binding protein A14)
- S100P (S100 calcium binding protein P)
- SCD (stearoyl-CoA desaturase)
- SELENBP1 (selenium binding protein 1)
- SELENOP (selenoprotein P)
- SLPI (secretory leukocyte peptidase inhibitor)
- SMPDL3A (sphingomyelin phosphodiesterase acid like 3A)
- SPINK1 (serine peptidase inhibitor Kazal type 1)
- SPINT1 (serine peptidase inhibitor, Kunitz type 1)
- SPTSSA (serine palmitoyltransferase small subunit A)
- TACSTD2 (tumor associated calcium signal transducer 2)
- TM7SF2 (transmembrane 7 superfamily member 2)
- TOX3 (TOX high mobility group box family member 3)
- TTC39A (tetratricopeptide repeat domain 39A)
- UCP2 (uncoupling protein 2)
- VAMP8 (vesicle associated membrane protein 8)
- VDAC1 (voltage dependent anion channel 1)

Down-regulated or lower (56):
ANXA1, APOBEC3B, ASPM, AURKA, CCNA2, CCNB2, CDC45, CDCA4, CENPA, CENPU, CEP170, CEP55, CTNNAL1, DHFR, DNAJC9, DTL, DUSP4, DUSP6, EIF5A, EMP1, ETV1, ETV5, EXO1, FEN1, GNG11,
HEBP1, IER3, IFI16, KIF14, KIF18B, KIF20A, MCM10, MCM2, MELK, MGP, NIBAN1, PCLAF, PCNA, PDE4B, PDLIM4, PHLDA1, PLAT, RAD51AP1, RNASEH2A, RRM2, SPRY2, SPRY4, STK17A, SUV39H1, TIAM1,
TMEM158, TNFAIP6, TOP2A, USP1, YKT6, ZWINT
